Organism: Homo sapiens
Source: Harmonizome dataset LINCS L1000 CMAP Signatures of Differentially Expressed Genes for Small Molecules
Set type: small molecule perturbation
Association: gene-small molecule associations by differential expression of gene following small molecule perturbation
Measurement: gene expression by L1000 assay

Increased expression (140):
- CLU (clusterin)
- MT1F (metallothionein 1F)
- THBS1 (thrombospondin 1)
- GADD45A (growth arrest and DNA damage inducible alpha)
- RUBCNL (rubicon like autophagy enhancer)
- KHDC4 (KH domain containing 4, pre-mRNA splicing factor)
- TUSC3 (tumor suppressor candidate 3)
- ANKRD11 (ankyrin repeat domain 11)
- NFKBIA (NFKB inhibitor alpha)
- FBXO11 (F-box protein 11)
- SLC39A14 (solute carrier family 39 member 14)
- PLAUR (plasminogen activator, urokinase receptor)
- AREG (amphiregulin)
- R3HDM4 (R3H domain containing 4)
- CXCL8 (C-X-C motif chemokine ligand 8)
- TIPARP (TCDD inducible poly(ADP-ribose) polymerase)
- CCL20 (C-C motif chemokine ligand 20)
- CCN2 (cellular communication network factor 2)
- BRD4 (bromodomain containing 4)
- NR4A1 (nuclear receptor subfamily 4 group A member 1)
- ZNF331 (zinc finger protein 331)
- DUSP1 (dual specificity phosphatase 1)
- INHBA (inhibin subunit beta A)
- TICAM1 (TIR domain containing adaptor molecule 1)
- ATP2B1 (ATPase plasma membrane Ca2+ transporting 1)
- XIST (X inactive specific transcript)
- COL5A2 (collagen type V alpha 2 chain)
- VEGFA (vascular endothelial growth factor A)
- FOXJ3 (forkhead box J3)
- CBLB (Cbl proto-oncogene B)
- ISCA1 (iron-sulfur cluster assembly 1)
- H2BC4 (H2B clustered histone 4)
- RGCC (regulator of cell cycle)
- CD83 (CD83 molecule)
- RAB11FIP1 (RAB11 family interacting protein 1)
- PTGS2 (prostaglandin-endoperoxide synthase 2)
- NPC1 (NPC intracellular cholesterol transporter 1)
- NACA (nascent polypeptide associated complex subunit alpha)
- DLG1 (discs large MAGUK scaffold protein 1)
- CDKN1A (cyclin dependent kinase inhibitor 1A)
- PPP1R15A (protein phosphatase 1 regulatory subunit 15A)
- EDN1 (endothelin 1)
- MAP1LC3B (microtubule associated protein 1 light chain 3 beta)
- KLF6 (KLF transcription factor 6)
- RSRC2 (arginine and serine rich coiled-coil 2)
- SAT1 (spermidine/spermine N1-acetyltransferase 1)
- ZFAND5 (zinc finger AN1-type containing 5)
- KLF4 (KLF transcription factor 4)
- SLIT2 (slit guidance ligand 2)
- PPIF (peptidylprolyl isomerase F)
- STOM (stomatin)
- CXCL3 (C-X-C motif chemokine ligand 3)
- TNIP1 (TNFAIP3 interacting protein 1)
- IGFBP7 (insulin like growth factor binding protein 7)
- RGS16 (regulator of G protein signaling 16)
- NFKBIB (NFKB inhibitor beta)
- RND1 (Rho family GTPase 1)
- PAWR (pro-apoptotic WT1 regulator)
- PMAIP1 (phorbol-12-myristate-13-acetate-induced protein 1)
- CTH (cystathionine gamma-lyase)
- ATP1B1 (ATPase Na+/K+ transporting subunit beta 1)
- FOSB (FosB proto-oncogene, AP-1 transcription factor subunit)
- MMP9 (matrix metallopeptidase 9)
- NRG1 (neuregulin 1)
- CCN1 (cellular communication network factor 1)
- KRT17 (keratin 17)
- ID3 (inhibitor of DNA binding 3)
- WIF1 (Wnt inhibitory factor 1)
- RSAD2 (radical S-adenosyl methionine domain containing 2)
- CXCL1 (C-X-C motif chemokine ligand 1)
- CCNL1 (cyclin L1)
- IL6 (interleukin 6)
- PNISR (PNN interacting serine and arginine rich protein)
- SERPING1 (serpin family G member 1)
- VCAM1 (vascular cell adhesion molecule 1)
- HIVEP1 (HIVEP zinc finger 1)
- OXSR1 (oxidative stress responsive kinase 1)
- ETS2 (ETS proto-oncogene 2, transcription factor)
- TNFAIP3 (TNF alpha induced protein 3)
- PLAGL1 (PLAG1 like zinc finger 1)
- AMFR (autocrine motility factor receptor)
- JUN (Jun proto-oncogene, AP-1 transcription factor subunit)
- FNBP4 (formin binding protein 4)
- ECM1 (extracellular matrix protein 1)
- THY1 (Thy-1 cell surface antigen)
- SLC7A5 (solute carrier family 7 member 5)
- FTH1 (ferritin heavy chain 1)
- NDEL1 (nudE neurodevelopment protein 1 like 1)
- BIRC3 (baculoviral IAP repeat containing 3)
- OLR1 (oxidized low density lipoprotein receptor 1)
- GABPB1 (GA binding protein transcription factor subunit beta 1)
- HIPK1 (homeodomain interacting protein kinase 1)
- SLPI (secretory leukocyte peptidase inhibitor)
- KDM6B (lysine demethylase 6B)
- H2BC8 (H2B clustered histone 8)
- EZR (ezrin)
- NR4A3 (nuclear receptor subfamily 4 group A member 3)
- ATF3 (activating transcription factor 3)
- TRA2B (transformer 2 beta homolog)
- TTC17 (tetratricopeptide repeat domain 17)
- H1-2 (H1.2 linker histone, cluster member)
- CD55 (CD55 molecule (Cromer blood group))
- NR4A2 (nuclear receptor subfamily 4 group A member 2)
- BMP2 (bone morphogenetic protein 2)
- 1060P11.3
- MT1G (metallothionein 1G)
- CSRP1 (cysteine and glycine rich protein 1)
- ENPP2 (ectonucleotide pyrophosphatase/phosphodiesterase 2)
- ANKHD1 (ankyrin repeat and KH domain containing 1)
- MAFF (MAF bZIP transcription factor F)
- CITED2 (Cbp/p300 interacting transactivator with ED-rich tail 2)
- AKAP8L (A-kinase anchoring protein 8 like)
- KLF5 (KLF transcription factor 5)
- RAPGEF2 (Rap guanine nucleotide exchange factor 2)
- S100A8 (S100 calcium binding protein A8)
- H2BC21 (H2B clustered histone 21)
- IL1A (interleukin 1 alpha)
- GADD45B (growth arrest and DNA damage inducible beta)
- RGS1 (regulator of G protein signaling 1)
- NUP58 (nucleoporin 58)
- FRS2 (fibroblast growth factor receptor substrate 2)
- CADM1 (cell adhesion molecule 1)
- EMP1 (epithelial membrane protein 1)
- SOD2 (superoxide dismutase 2)
- TIMP3 (TIMP metallopeptidase inhibitor 3)
- LIMCH1 (LIM and calponin homology domains 1)
- LDLR (low density lipoprotein receptor)
- FASTKD5 (FASTK mitochondrial RNA regulator 5)
- TSC22D2 (TSC22 domain family member 2)
- RELB (RELB proto-oncogene, NF-kB subunit)
- TUFT1 (tuftelin 1)
- TAF1D (TATA-box binding protein associated factor, RNA polymerase I subunit D)
- NINJ1 (ninjurin 1)
- PRRC2C (proline rich coiled-coil 2C)
- MT1E (metallothionein 1E)
- MIR22HG (MIR22 host gene)
- RRP12 (ribosomal RNA processing 12 homolog)
- CXCL2 (C-X-C motif chemokine ligand 2)
- COL3A1 (collagen type III alpha 1 chain)
- NEDD9 (neural precursor cell expressed, developmentally down-regulated 9)

Decreased expression (124):
- ACAT1 (acetyl-CoA acetyltransferase 1)
- ADH5 (alcohol dehydrogenase 5 (class III), chi polypeptide)
- ADO (2-aminoethanethiol dioxygenase)
- AKR1B1 (aldo-keto reductase family 1 member B)
- ALDH1A2 (aldehyde dehydrogenase 1 family member A2)
- ALDH3A2 (aldehyde dehydrogenase 3 family member A2)
- AP1S2 (adaptor related protein complex 1 subunit sigma 2)
- AP5M1 (adaptor related protein complex 5 subunit mu 1)
- APEX1 (apurinic/apyrimidinic endodeoxyribonuclease 1)
- APPBP2 (amyloid beta precursor protein binding protein 2)
- ARPC5 (actin related protein 2/3 complex subunit 5)
- ASRGL1 (asparaginase and isoaspartyl peptidase 1)
- ATMIN (ATM interactor)
- ATP5F1C (ATP synthase F1 subunit gamma)
- B3GNT1
- BIN1 (bridging integrator 1)
- BRCC3 (BRCA1/BRCA2-containing complex subunit 3)
- C1orf115 (chromosome 1 open reading frame 115)
- CADPS2 (calcium dependent secretion activator 2)
- CAPN2 (calpain 2)
- CBR3 (carbonyl reductase 3)
- CCNG1 (cyclin G1)
- CNIH3 (cornichon family AMPA receptor auxiliary protein 3)
- COA3 (cytochrome c oxidase assembly factor 3)
- CPD (carboxypeptidase D)
- CRYBG1 (crystallin beta-gamma domain containing 1)
- CSTF2T (cleavage stimulation factor subunit 2 tau variant)
- DCPS (decapping enzyme, scavenger)
- DUSP22 (dual specificity phosphatase 22)
- DUSP4 (dual specificity phosphatase 4)
- DUSP6 (dual specificity phosphatase 6)
- ECI2 (enoyl-CoA delta isomerase 2)
- ERBB2 (erb-b2 receptor tyrosine kinase 2)
- ETV5 (ETS variant transcription factor 5)
- FADD (Fas associated via death domain)
- FANCF (FA complementation group F)
- FUT8 (fucosyltransferase 8)
- FXYD2 (FXYD domain containing ion transport regulator 2)
- G0S2 (G0/G1 switch 2)
- GALNT7 (polypeptide N-acetylgalactosaminyltransferase 7)
- GATM (glycine amidinotransferase)
- GCA (grancalcin)
- GDI2 (GDP dissociation inhibitor 2)
- GLRX (glutaredoxin)
- GNE (glucosamine (UDP-N-acetyl)-2-epimerase/N-acetylmannosamine kinase)
- GNG11 (G protein subunit gamma 11)
- GULP1 (GULP PTB domain containing engulfment adaptor 1)
- GYG1 (glycogenin 1)
- HMGA2 (high mobility group AT-hook 2)
- HOXA10 (homeobox A10)
- HPGD (15-hydroxyprostaglandin dehydrogenase)
- HSPA8 (heat shock protein family A (Hsp70) member 8)
- IDH1 (isocitrate dehydrogenase (NADP(+)) 1)
- IMPA2 (inositol monophosphatase 2)
- KRCC1 (lysine rich coiled-coil 1)
- KRT19 (keratin 19)
- LAMB1 (laminin subunit beta 1)
- LAMC1 (laminin subunit gamma 1)
- LCMT2 (leucine carboxyl methyltransferase 2)
- LDAH (lipid droplet associated hydrolase)
- LGALS1 (galectin 1)
- LGALS3 (galectin 3)
- MACF1 (microtubule actin crosslinking factor 1)
- MATN2 (matrilin 2)
- MGAT2 (alpha-1,6-mannosyl-glycoprotein 2-beta-N-acetylglucosaminyltransferase)
- MLPH (melanophilin)
- MRPL15 (mitochondrial ribosomal protein L15)
- MSH2 (mutS homolog 2)
- MSMB (microseminoprotein beta)
- MUC5B (mucin 5B, oligomeric mucus/gel-forming)
- MYBPC1 (myosin binding protein C1)
- NEB (nebulin)
- NES (nestin)
- NFIB (nuclear factor I B)
- NIBAN1 (niban apoptosis regulator 1)
- NMI (N-myc and STAT interactor)
- NQO1 (NAD(P)H quinone dehydrogenase 1)
- NR2F2 (nuclear receptor subfamily 2 group F member 2)
- NRIP1 (nuclear receptor interacting protein 1)
- NRN1 (neuritin 1)
- NRP1 (neuropilin 1)
- NSDHL (NAD(P) dependent 3-beta-hydroxysteroid dehydrogenase NSDHL)
- OPN3 (opsin 3)
- PDLIM4 (PDZ and LIM domain 4)
- PLPP3 (phospholipid phosphatase 3)
- PNMA1 (PNMA family member 1)
- POP4 (POP4 ribonuclease P/MRP subunit)
- POPDC3 (popeye domain cAMP effector 3)
- PPARG (peroxisome proliferator activated receptor gamma)
- PRKCA (protein kinase C alpha)
- PSMG2 (proteasome assembly chaperone 2)
- PTPRE (protein tyrosine phosphatase receptor type E)
- RHOBTB3 (Rho related BTB domain containing 3)
- RHOT1 (ras homolog family member T1)
- RNASE4 (ribonuclease A family member 4)
- RRAGA (Ras related GTP binding A)
- RRS1 (regulator of ribosome synthesis 1)
- SEMA4C (semaphorin 4C)
- SLC16A3 (solute carrier family 16 member 3)
- SORBS1 (sorbin and SH3 domain containing 1)
- SORL1 (sortilin related receptor 1)
- SPATS2L (spermatogenesis associated serine rich 2 like)
- SRPX (sushi repeat containing protein X-linked)
- SRSF7 (serine and arginine rich splicing factor 7)
- STOML2 (stomatin like 2)
- SULT1C2 (sulfotransferase family 1C member 2)
- SVIL (supervillin)
- TCN1 (transcobalamin 1)
- TFAP2C (transcription factor AP-2 gamma)
- TFF1 (trefoil factor 1)
- THAP11 (THAP domain containing 11)
- THYN1 (thymocyte nuclear protein 1)
- TIMM9 (translocase of inner mitochondrial membrane 9)
- TLE1 (TLE family member 1, transcriptional corepressor)
- TMEM187 (transmembrane protein 187)
- TPD52L1 (TPD52 like 1)
- TRAK2 (trafficking kinesin protein 2)
- TSPAN6 (tetraspanin 6)
- TXNDC9 (thioredoxin domain containing 9)
- UBL4A (ubiquitin like 4A)
- WNT5A (Wnt family member 5A)
- WWTR1 (WW domain containing transcription regulator 1)
- ZBTB18 (zinc finger and BTB domain containing 18)
- ZNF32 (zinc finger protein 32)

Set: BRD-A71459254_CYMARIN_PC3_24.0_h_10.0_um
